Gene set: Irinotecan (hydrochloride)_HepG2/C3A
Species: Homo sapiens
Database: Harmonizome dataset Tahoe Therapeutics Tahoe 100M Perturbation Atlas
Description: Irinotecan (hydrochloride) perturbation in HepG2/C3A cell line (Tahoe Therapeutics)
Set type: drug perturbation
Association: gene-drug perturbation associations by differential expression of gene following drug perturbation
Measurement: gene expression by RNA-seq

Increased expression (100):
SERPINE1 LRMDA C3 IGFBP1 EEF1A1 AFDN MYH9 SAMD4A MAP4K4 RALGAPA2 RERE HIVEP2 RPL3 PTPRM MED13L TOP1 TNS1 PTK2 MSI2 PLEC TNFAIP3 ZMIZ1 ZNF292 SRRM2 RPS12
AGAP1 SIK3 SVIL NEDD4L KIAA1217 EIF4B SMAD3 EEF2 NACA WDFY2 IGF2BP2 NFIA SORL1 CRLS1 IQSEC1 MLLT10 CCNY FOXN3 RPL4 MDM2 ARHGEF12 VEGFA UBR4 GBE1 SPTBN1
ANKRD11 HNRNPA1 CMIP PRELID2 NCKAP1 HNRNPM DYRK1A JMJD1C SETD5 RBM33 PDE4D MACF1 TNRC6A FNDC3B PTBP3 PDE8A DOCK4 NFATC2 MAP3K2 PHYHIPL HLF TNS3 DENND1A ITPR2 PLCB1
PUM2 ZFAND3 RB1CC1 MYO1B WAC TF OGA BRD4 HSPA8 TNIP1 RPL23 ICAM1 RNF43 MEIS2 KRT8 HELZ GSE1 PRRC2C ANO6 LUC7L3 NFE2L1 KDM6A A1CF CAMTA1 MTSS1

Decreased expression (100):
SERPINA1 AKAP12 MT2A SLC38A2 EHBP1 FBF1 SERPINA3 GPC6 GAPDH HSP90B1 TIMP1 FTL DST ACSL4 FN1 CP HSPA5 VCL ENO1 AHSG FRMD5 TM4SF1 SCD APOA2 TMEM123
DCBLD2 GK NPAS2 GMDS PLOD2 GPC3 ITGB1 TRIM26 NDRG1 IER3 TMSB10 SLC38A1 ATP1B1 SRGAP1 GNAS EGR1 PDGFB CCL20 DLC1 ZBTB20 ASPH CANX STK17A FAM107B FILIP1L
TPM4 RPS24 MAML2 APOE PLA2G2A GCC2 ITGAV LOX SCN9A PNRC1 ANKRD1 ARL6IP1 HMGA1 LYZ STAT1 EML4 RPLP1 TFRC UBE2D2 TFPI ITGA1 MARCKS MYL12A NPR2 ITGA2
UBASH3B MATN3 IFITM3 ARIH1 PDIA3 ZFP36L1 H1-0 GDF15 IFITM1 MAP1B MT1X PDLIM5 SOX4 DDX5 PATJ NCOA7 RYBP SLC20A2 GNB1 LDHA UBC RPL35A PLIN2 SLC16A3 IFI6
